Gene set: LJP006 MCF7 24H-selumetinib-0.12
Species: Homo sapiens
Database: Enrichr library LINCS L1000 Chem Pert
Set type: genes differentially expressed after treatment with a drug or compound
Resource: https://clue.io/

Up-regulated or higher (28):
RGS4, SELENBP1, CTBP2, KRT19, MVP, SLC16A3, FOLR1, C4BPA, CTSE, NREP, EVL, HLA-DQA1, RBP1, ESR1, PLXNC1, NHERF1, GNAS, SYT1, WFDC2, SST, HOOK2, CXADR, RFX5, GNAQ, GSDMB,
NPTX2, MSLN, CHGB

Down-regulated or lower (49):
- HBEGF (heparin binding EGF like growth factor)
- PPARG (peroxisome proliferator activated receptor gamma)
- TUBB2A (tubulin beta 2A class IIa)
- SLC1A3 (solute carrier family 1 member 3)
- FGF13 (fibroblast growth factor 13)
- MMP9 (matrix metallopeptidase 9)
- ITGB5 (integrin subunit beta 5)
- ALDH1A3 (aldehyde dehydrogenase 1 family member A3)
- HMGCS2 (3-hydroxy-3-methylglutaryl-CoA synthase 2)
- KRT23 (keratin 23)
- TNS3 (tensin 3)
- GPX2 (glutathione peroxidase 2)
- SERPINE2 (serpin family E member 2)
- TIAM1 (TIAM Rac1 associated GEF 1)
- SLC1A4 (solute carrier family 1 member 4)
- SPRY2 (sprouty RTK signaling antagonist 2)
- TSPAN8 (tetraspanin 8)
- MICALL1 (MICAL like 1)
- COL11A1 (collagen type XI alpha 1 chain)
- LOXL1 (lysyl oxidase like 1)
- FABP1 (fatty acid binding protein 1)
- FABP4 (fatty acid binding protein 4)
- LPL (lipoprotein lipase)
- TAGLN (transgelin)
- EGR3 (early growth response 3)
- FZD7 (frizzled class receptor 7)
- EREG (epiregulin)
- INPP4B (inositol polyphosphate-4-phosphatase type II B)
- CST7 (cystatin F)
- KRT14 (keratin 14)
- OPN3 (opsin 3)
- EGR1 (early growth response 1)
- CRYAB (crystallin alpha B)
- DUSP4 (dual specificity phosphatase 4)
- CCL19 (C-C motif chemokine ligand 19)
- KRT6B (keratin 6B)
- TNC (tenascin C)
- CXCL8 (C-X-C motif chemokine ligand 8)
- HPGD (15-hydroxyprostaglandin dehydrogenase)
- SERPINB5 (serpin family B member 5)
- AKR1B10 (aldo-keto reductase family 1 member B10)
- NID2 (nidogen 2)
- PYGL (glycogen phosphorylase L)
- ANXA1 (annexin A1)
- SRPX (sushi repeat containing protein X-linked)
- GPM6B (glycoprotein M6B)
- ITM2A (integral membrane protein 2A)
- S100P (S100 calcium binding protein P)
- CCL18 (C-C motif chemokine ligand 18)
